# SIN3A knock-down (with LIF agent treatment) human GSE35696 sample 1249

Organism: Homo sapiens
Source: Enrichr library Gene Perturbations from GEO
Set type: genes differentially expressed after knockdown, knockout, mutation or overexpression of the named gene
Resource: http://www.ncbi.nlm.nih.gov/geo/

Up-regulated or higher (268):
RASA1 PRXL2B CYP1A1 SCFD2 JAZF1 PLEKHB2 EGR2 SETD3 WIPI1 VPS41 TCN1 RUNDC3B TMEM38B ABTB3 CAMKMT SGTB SMIM10L2B FAM185A EDEM2 USP20 TAB3 SCYL2 FAM174A COG5 HPCAL1
EDEM1 DENND4A CR1L RIT1 LOC100506128 PRKACA TMEM47 OPTN MTM1 TMEM255A LOC100506935 JMY CFAP119 MACO1 ARL5B EP300-AS1 INAFM1 PIP4K2C NARS2 STYX NBEA UBA6 ZNF654 MXD1 CREBL2
TKT INPP5F CFAP210 HYCC2 TPRG1L AGO2 PCED1B GPT2 SIRT4 MOK SMAP2 AHR OSTM1 PRKACB PRR5 LIN7B RNF128 GCDH OTUD6B EIF5A2 PCDHB2 ALMS1-IT1 ZCCHC12 YES1 GPR137C
GDAP2 ODF2 RNF44 ELL3 PLA2G15 MYCBP DNM3 TEX2 ZNF329 UMAD1 PIERCE1 DUSP4 TMEFF1 TCF24 TANGO2 LIN54 METRNL RABL2A BRINP2 SLCO5A1 DYRK2 CDKN1C ACD NCAM2 RDH10
FZD7 KDM1B HECTD3 OSCP1 NEU1 RPGR SPIRE1 LOC100133660 ZNF204P ARL15 CDR2L PLTP ZNF680 HOXA13 CEP97 EBF3 ARMH4 NARF TTC9 PLCL1 PCDHB4 TLCD4 TMEM191A ELMOD1 VLDLR
ACSL1 MAP1LC3B HABP4 SCAMP1 TMEM158 SPMIP4 MGAT4A IRF2 KBTBD8 NDEL1 STK17B HMOX1 GMCL2 KIAA0930 DNAJC3 LACTB ALDH6A1 TAF13 DNAI7 TAF4B ATP10D IFT70A ARID4A SERAC1 KIF3B
NKIRAS1 CPEB4 SPATA2L MIR22HG EBNA1BP2 C2CD4A ZBTB11 DNAAF4 SPATC1L CYP26A1 TDRD6 SPSB2 IGSF11 ASMTL ZNF616 LINC00115 HTR7P1 MCOLN1 HCFC2 AMIGO2 ERI1 TENT5C TPST2 FAM219A PEG10
HTRA2 CCDC121 RSPH1 HOOK3 CFAP36 IFFO2 MIPEP IFRD1 MATCAP2 CPD PRR16 YPEL5 PIH1D2 CFAP263 ERO1B LRRC73 THUMPD1 SNX30 ARRDC4 IFT22 NR4A2 GNS KLHL21 ANO5 ZNF610
MAK CALCB BBS12 MYH9 ZNF850 RAB43 NR5A2 LIN7A GK3 COTL1 ZNF404 SLC7A11 KLHL24 GFPT2 PRADC1 LOC284242 CFAP184 LOC100509911 TAF5 FGG FERMT2 PMM1 GABARAPL1 AASS PXK
AOX1 JUN LOC401052 CEBPD BEX5 VAT1 CETN2 ZNRF2 DPCD RFLNB DCTN3 EPHA7 CREBRF ANKRD12 ISY1 ID3 TMTC2 SNX16 GPR155 CREB5 LOC401317 BDKRB2 VASH2 TNFRSF21 DRAP1
MTFR2 RBM11 C7orf57 CCDC110 UBE2QL1 HHEX PTBP3 ZNF804A GCA TBC1D12 BICD2 ZNF600 SLC22A4 IFT54 SLC31A2 PINK1 CYLD CCNYL1

Down-regulated or lower (332):
GPNMB, SELENBP1, DOK7, PDGFRL, CA11, SRD5A3, CRISPLD1, DDB2, TRIM6, RRAS, PSMG3-AS1, RBP7, THUMPD3-AS1, TTC31, CNFN, KEAP1, BMP7, CRYBG1, HINT2, OVOS2P, PXDN, H2BC12, FSD1, HOXD10, ACSS3,
IFITM2, LINC01116, H2BC12L, SLC35G2, OLFM1, MT-ND6, MEST, STEAP1, KPTN, LOC100506691, PPM1E, KRT80, GLIDR, LRFN3, PLAC1, CBR3, GTF2IRD2, THEM4, CTSH, BORCS7, SCG3, CYP20A1, KDELR3, SDSL, ERMAP,
MPZL2, SMIM19, LOC100289026, LOC100506100, C1orf53, HMGN2, DISP2, FBP1, DBNDD2, TP53I3, HOTAIR, LCP1, DCAF6, KCNN4, LHX2, LOC100288985, IL17RB, CPNE2, CKLF, ERCC1, INA, IFITM3, BACC1, SELENOP, ZBED3,
TIMP1, C9orf152, PRR19, CHGA, SLC68A1, PPP1R1A, PREX1, LOC100505730, PRIMPOL, PKN3, PROCR, ACTR1B, GNG4, GTF3C6, CELSR3, EIF2D, C12orf56, GAL, GABRB3, NMB, GNG11, ACP2, ACYP2, HOXB2, RIPPLY3,
SERPINH1, NOL3, CHKB, INO80C, GSTO2, MRPS7, PAQR6, COXFA4L3, PROK2, AGR2, GRAMD1C, NELL2, CFD, SYNGR3, KISS1R, OLFML3, TMSB15A, MLLT11, PLAAT1, RBMS1, CDC7, HOXC4, FZD10, CDCA7L, DDX39B,
ASB9, HAUS4, QPCT, DHRS4, INHBB, MDP1, HTRA1, SPANXC, FIBCD1, NBN, PRAME, TARBP1, SCOC, SMCO4, TMEM31, CARD8-AS1, SLC6A14, ENO2, NMI, SPANXA1, DGAT2, C1orf54, METTL25, LOC102606465, DHRS2,
SHISA2, ANXA3, FUNDC1, CPLX1, RAB34, LGALS3BP, RBBP8, RTN1, ERFE, GSTZ1, CNRIP1, S100A16, BLNK, TMEM268, CLMB, BCHE, HDHD2, EYA2, LY6G5C, TMEM150C, LOC728903, THOC6, BEX3, SIN3A, PHYHD1,
DKK1, TMEM154, TMEM125, MSMB, RAB26, AGR3, PHF21B, CLIC3, PRRT3, LOC645166, MT-CO1, DMKN, PCDH8, PLEK2, ZWINT, LSM2, SIGLEC15, S100A14, IFITM1, LOX, SALL2, HSPA2, ALDH1A3, TYMS, ATP6V0A4,
FKBP10, ABHD14A, GALNT12, OGDHL, SNCA, PLGRKT, PRIMA1, COQ10A, PKIG, PTPRG-AS1, PON2, SPATA20, LGALS1, SULT2B1, TCIRG1, MLST8, LOC730101, ARMCX1, FAM216A, PRR15L, LOXL1, KCNK15, CRABP2, MT-ND2, CPVL,
SLC25A21, TMT1B, VARS2, RAC3, FAM217B, HENMT1, ACOT2, TMEM129, TFF3, CKMT1A, CZIB, SIDT1, UFC1, ACOT4, GABBR2, IRF9, IGSF5, SNX10, RAB31, NPTX2, CPT1C, PNMA8A, MATK, RPP25L, WDR54,
ACCS, SERPINF1, NUDT15, NPY1R, RDM1, COL9A3, PRTFDC1, AMOT, EPHX2, ZG16B, C12orf57, P2RX5, CYTOR, AQP3, CUX2, TMEM14A, MT-CO3, STOML2, PMF1, TSPAN6, SYTL1, PRKAG2-AS1, ITGAE, S100A13, TMC4,
C19orf33, IRAK1, FZD6, LOC158960, CCDC8, CIRBP, PHEX, PIR, MB, GCHFR, SLC2A10, BEX1, LOXL1-AS1, GBP3, PLAC8, GJB2, ANAPC16, SMAGP, NME4, SUMO3, S100A6, PAN2, RWDD2B, VMP1, SPOCK1,
WASIR1, TNNT1, MTCL3, TMEM116, SLC26A2, TEX14, HOXC6, CDC42EP5, GBE1, ADGRG1, OAS1, TMEM98, QPRT, HMCN1, ZBED8, DNAJC22, ULK3, ADI1, KMO, KCNC1, ZBED1, H4C15, STMN3, SNUPN, NT5DC1,
GAMT, CREB3L4, BABAM2, TXNDC15, PGBD5, RCN1, HSD17B6

Study: GSE35696
